Gene set: dihydroergotamine-1398
Species: Homo sapiens
Database: Harmonizome dataset CMAP Signatures of Differentially Expressed Genes for Small Molecules
Set type: small molecule perturbation
Association: gene-small molecule associations by differential expression of gene following small molecule perturbation
Measurement: gene expression by microarray

Increased expression (99):
- GAB2 (GRB2 associated binding protein 2)
- CD55 (CD55 molecule (Cromer blood group))
- CTSB (cathepsin B)
- PDE4B (phosphodiesterase 4B)
- CCNG2 (cyclin G2)
- CHST2 (carbohydrate sulfotransferase 2)
- ARRB2 (arrestin beta 2)
- TIMP1 (TIMP metallopeptidase inhibitor 1)
- IFI30 (IFI30 lysosomal thiol reductase)
- ANXA1 (annexin A1)
- KLHL18 (kelch like family member 18)
- GAS7 (growth arrest specific 7)
- CCL22 (C-C motif chemokine ligand 22)
- GNG7 (G protein subunit gamma 7)
- GIMAP5 (GTPase, IMAP family member 5)
- RRBP1 (ribosome binding protein 1)
- FAM13A (family with sequence similarity 13 member A)
- HLA-DRA (major histocompatibility complex, class II, DR alpha)
- PLPP1 (phospholipid phosphatase 1)
- SGK1 (serum/glucocorticoid regulated kinase 1)
- ZSWIM8 (zinc finger SWIM-type containing 8)
- CYP27A1 (cytochrome P450 family 27 subfamily A member 1)
- PILRA (paired immunoglobin like type 2 receptor alpha)
- LAPTM5 (lysosomal protein transmembrane 5)
- PLSCR1 (phospholipid scramblase 1)
- LPXN (leupaxin)
- GBP2 (guanylate binding protein 2)
- SLC16A10 (solute carrier family 16 member 10)
- SDC2 (syndecan 2)
- PECAM1 (platelet and endothelial cell adhesion molecule 1)
- NR4A2 (nuclear receptor subfamily 4 group A member 2)
- FLRT2 (fibronectin leucine rich transmembrane protein 2)
- NQO2 (N-ribosyldihydronicotinamide:quinone dehydrogenase 2)
- CREB3 (cAMP responsive element binding protein 3)
- TREM1 (triggering receptor expressed on myeloid cells 1)
- CENPE (centromere protein E)
- H2BC12L (H2B clustered histone 12 like)
- RAB31 (RAB31, member RAS oncogene family)
- BTG1 (BTG anti-proliferation factor 1)
- ARL4C (ARF like GTPase 4C)
- FTH1 (ferritin heavy chain 1)
- MCL1 (MCL1 apoptosis regulator, BCL2 family member)
- CHN2 (chimerin 2)
- CSGALNACT1 (chondroitin sulfate N-acetylgalactosaminyltransferase 1)
- H2BC7 (H2B clustered histone 7)
- DNAH17 (dynein axonemal heavy chain 17)
- DDAH2 (DDAH family member 2, ADMA-independent)
- ODF2 (outer dense fiber of sperm tails 2)
- OGA (O-GlcNAcase)
- PLCB1 (phospholipase C beta 1)
- SLC35E3 (solute carrier family 35 member E3)
- MALT1 (MALT1 paracaspase)
- SPOCK1 (SPARC (osteonectin), cwcv and kazal like domains proteoglycan 1)
- H2AC6 (H2A clustered histone 6)
- HBP1 (HMG-box transcription factor 1)
- H2BC5 (H2B clustered histone 5)
- WIPI1 (WD repeat domain, phosphoinositide interacting 1)
- TNFAIP6 (TNF alpha induced protein 6)
- FTH1P5 (ferritin heavy chain 1 pseudogene 5)
- DOCK4 (dedicator of cytokinesis 4)
- RAB8B (RAB8B, member RAS oncogene family)
- CSNK1D (casein kinase 1 delta)
- PPP1R16B (protein phosphatase 1 regulatory subunit 16B)
- ABCA1 (ATP binding cassette subfamily A member 1)
- GPR183 (G protein-coupled receptor 183)
- ARHGAP33 (Rho GTPase activating protein 33)
- SIPA1L1 (signal induced proliferation associated 1 like 1)
- SMOX (spermine oxidase)
- CREM (cAMP responsive element modulator)
- DUSP4 (dual specificity phosphatase 4)
- CLEC2B (C-type lectin domain family 2 member B)
- KYNU (kynureninase)
- ANXA2 (annexin A2)
- WHR1 (winged helix repair factor 1)
- MX2 (MX dynamin like GTPase 2)
- SH3TC1 (SH3 domain and tetratricopeptide repeats 1)
- AXL (AXL receptor tyrosine kinase)
- BCL3 (BCL3 transcription coactivator)
- ADD3 (adducin 3)
- DDX3X (DEAD-box helicase 3 X-linked)
- ARHGEF3 (Rho guanine nucleotide exchange factor 3)
- POR (cytochrome p450 oxidoreductase)
- SEL1L3 (SEL1L family member 3)
- CD86 (CD86 molecule)
- THBS1 (thrombospondin 1)
- AREG (amphiregulin)
- BNIP3L (BCL2 interacting protein 3 like)
- TRIM38 (tripartite motif containing 38)
- CCL20 (C-C motif chemokine ligand 20)
- GPSM2 (G protein signaling modulator 2)
- LILRB2 (leukocyte immunoglobulin like receptor B2)
- GNG11 (G protein subunit gamma 11)
- PRKAR1A (protein kinase cAMP-dependent type I regulatory subunit alpha)
- VRK2 (VRK serine/threonine kinase 2)
- POLD4 (DNA polymerase delta 4, accessory subunit)
- RGS2 (regulator of G protein signaling 2)
- CD38 (CD38 molecule)
- SPTAN1 (spectrin alpha, non-erythrocytic 1)
- SAT1 (spermidine/spermine N1-acetyltransferase 1)

Decreased expression (99):
- CCDC86 (coiled-coil domain containing 86)
- TWNK (twinkle mtDNA helicase)
- NUCB2 (nucleobindin 2)
- PTGER2 (prostaglandin E receptor 2)
- PSMG1 (proteasome assembly chaperone 1)
- UCK2 (uridine-cytidine kinase 2)
- RLIG1 (RNA 5'-phosphate and 3'-OH ligase 1)
- ZNF146 (zinc finger protein 146)
- CISH (cytokine inducible SH2 containing protein)
- PAK1IP1 (PAK1 interacting protein 1)
- IRF8 (interferon regulatory factor 8)
- PUS7 (pseudouridine synthase 7)
- POLE (DNA polymerase epsilon, catalytic subunit)
- ENTR1 (endosome associated trafficking regulator 1)
- EBNA1BP2 (EBNA1 binding protein 2)
- RRS1 (regulator of ribosome synthesis 1)
- PCID2 (PCI domain containing 2)
- WDR12 (WD repeat domain 12)
- XPOT (exportin for tRNA)
- ACTL6A (actin like 6A)
- PNPO (pyridoxamine 5'-phosphate oxidase)
- WDR3 (WD repeat domain 3)
- COQ8A (coenzyme Q8A)
- DEAF1 (DEAF1 transcription factor)
- PSTPIP2 (proline-serine-threonine phosphatase interacting protein 2)
- PES1 (pescadillo ribosomal biogenesis factor 1)
- PRELID3B (PRELI domain containing 3B)
- PMM2 (phosphomannomutase 2)
- PPAN (peter pan homolog)
- HSPBP1 (HSPA (Hsp70) binding protein 1)
- WDR43 (WD repeat domain 43)
- SLC1A5 (solute carrier family 1 member 5)
- DDX10 (DEAD-box helicase 10)
- PUS1 (pseudouridine synthase 1)
- CHST12 (carbohydrate sulfotransferase 12)
- SLC39A14 (solute carrier family 39 member 14)
- URB2 (URB2 ribosome biogenesis homolog)
- TFB2M (transcription factor B2, mitochondrial)
- EIF4EBP1 (eukaryotic translation initiation factor 4E binding protein 1)
- ATP8B1 (ATPase phospholipid transporting 8B1)
- SEH1L (SEH1 like nucleoporin)
- ITGAL (integrin subunit alpha L)
- ZBTB24 (zinc finger and BTB domain containing 24)
- HSPB1 (heat shock protein family B (small) member 1)
- DLEU2 (deleted in lymphocytic leukemia 2)
- AGPAT5 (1-acylglycerol-3-phosphate O-acyltransferase 5)
- DDX21 (DExD-box helicase 21)
- RUVBL1 (RuvB like AAA ATPase 1)
- NAT10 (N-acetyltransferase 10)
- PUM3 (pumilio RNA binding family member 3)
- PRMT5 (protein arginine methyltransferase 5)
- MYC (MYC proto-oncogene, bHLH transcription factor)
- GNL3 (G protein nucleolar 3)
- TRIB3 (tribbles pseudokinase 3)
- NIPA2 (NIPA magnesium transporter 2)
- KIAA0930 (KIAA0930)
- CEBPZ (CCAAT enhancer binding protein zeta)
- PSAT1 (phosphoserine aminotransferase 1)
- CHORDC1 (cysteine and histidine rich domain containing 1)
- MRTO4 (MRT4 homolog, ribosome maturation factor)
- ENOPH1 (enolase-phosphatase 1)
- ESF1 (ESF1 nucleolar pre-rRNA processing protein)
- CTSG (cathepsin G)
- CA2 (carbonic anhydrase 2)
- ABCE1 (ATP binding cassette subfamily E member 1)
- CBS (cystathionine beta-synthase)
- HDHD5 (haloacid dehalogenase like hydrolase domain containing 5)
- PPAT (phosphoribosyl pyrophosphate amidotransferase)
- PRDX4 (peroxiredoxin 4)
- PPP1R14B (protein phosphatase 1 regulatory inhibitor subunit 14B)
- TCERG1 (transcription elongation regulator 1)
- NAA15 (N-alpha-acetyltransferase 15, NatA auxiliary subunit)
- BAG2 (BAG cochaperone 2)
- NOL8 (nucleolar protein 8)
- SLCO4A1 (solute carrier organic anion transporter family member 4A1)
- AHSA1 (activator of HSP90 ATPase activity 1)
- NOC3L (NOC3 like DNA replication regulator)
- CHAC1 (ChaC glutathione specific gamma-glutamylcyclotransferase 1)
- GPD1L (glycerol-3-phosphate dehydrogenase 1 like)
- PFAS (phosphoribosylformylglycinamidine synthase)
- LAS1L (LAS1 like ribosome biogenesis factor)
- UNG (uracil DNA glycosylase)
- FAM216A (family with sequence similarity 216 member A)
- TRMT11 (tRNA methyltransferase 11)
- CDK4 (cyclin dependent kinase 4)
- PHGDH (phosphoglycerate dehydrogenase)
- ACADM (acyl-CoA dehydrogenase medium chain)
- NARS2 (asparaginyl-tRNA synthetase 2, mitochondrial)
- NIP7 (nucleolar pre-rRNA processing protein NIP7)
- POLR1G (RNA polymerase I subunit G)
- MRPL3 (mitochondrial ribosomal protein L3)
- APPL1 (adaptor protein, phosphotyrosine interacting with PH domain and leucine zipper 1)
- MYBBP1A (MYB binding protein 1a)
- KIF21B (kinesin family member 21B)
- IFRD2 (interferon related developmental regulator 2)
- SIGMAR1 (sigma receptor chaperone 1)
- PRTN3 (proteinase 3)
- NDUFAF4 (NADH:ubiquinone oxidoreductase complex assembly factor 4)
- SCRIB (scribble planar cell polarity protein)
